Nimesulide-30 mg/kg in Corn Oil-Rat-Kidney-3d
Rattus norvegicus, Enrichr library DrugMatrix

Set type: genes differentially expressed in rat or human cells and tissues after a compound
Resource: https://ntp.niehs.nih.gov/drugmatrix/

Up-regulated or higher (292):
Sypl1, Hif1a, Clcnka, Ugdh, Derl1, Emc3, Chmp6, Mgp, Sod2, Rheb, Eps8, Rida, Pttg1ip, Rwdd4, Ggh, Usp2, Rraga, Pbld1, Hspa8, Slc22a5, Tmem183a, Bach1, Ap2m1, Vapb, Rfc1,
Got2, Ndel1, Uqcrc2, Pgcka1, Hnrnpm, Glul, Acaa1b, Cpq, Fbp1, Tns1, Stx7, Calm2, Hrk, Atp2b1, Atp5mf, Gatm, Psmd4, Slc25a10, Dusp7, Mtmr11, Rack1, Xpo1, Rbm39, Ppp1cc, Atp1b1,
Fmo3, Irf7, Adra1b, Picalm, Abt1, Mmp11, Srsf5, S100a1, Ranbp1, Pck1, Cryab, Ces1c, Enpep, Tsc22d2, Mtch2, Dgkg, Pgam1, Hadh, Slc12a2, Tsc22d1, Arf4, Imp4, Itgb1, Canx, Fth1,
Pacsin2, Acox1, Ldhal1, Ephx2, C1qbp, Hopx, Rfk, Nlrp6, Dynll1, Akap17a, Fahd1, Agrn, Psmd11, Me1, Psme1, Plod2, Pxmp4, Sult1c2a, Rpl10, Ankrd10, Atp6v1a, Id1, Phf21a, Uqcrh, Epcam,
Hdip1, Tmem150a, Itprid2, Abca2, Ube2b, Eef2, Lrpprc, Capn15, Tnfsf12, Swi5, Gldc, Slc3a2, Trmt2a, Snrpel1, Timm8a1, Pgrmc1, Abhd17c, Per1, Ewsr1, Ndfip1, Dazap1, Rdh16, Psma6, Cd63, Sdcbp,
Slc7a9, Il15, Dao, Rybp, Trappc6a, Ldha, Pts, Nat8f3, Loxl1, C10h5orf15, Ccr5, Capg, Avpr2, Aldh6a1, Rab11fip3, Spp2, Fcgrt, Slc27a2, Dcn, Slc7a7, Clta, Dhrs3, Ivns1abp, Prkag1, Slc49a4,
Hmga2, Dnaja2, Nlgn2, Etf1, Herpud1, Cltc, Plekhb2, Txnip, Col4a5, Pdk2, Cnn3, Slc39a13, Fkbp5, Pex5, Adora3, Npm1, Mgll, Gpx3, Ppp3r1, Hmgb1, Fam180a, Ybx3, Ddi2, Oaf, Rpl29,
Atp5f1a, Akr1b1, Glod5, Sub1, Chpt1, Dapk1, Umod, Srsf11, Popdc2, Gpha2, Bzw1, Vegfa, Idh3g, Pdia3, Cdc42, Hspa5, Sae1, Usp33, Nr1d2, Tsc22d3, Ssrp1, Gal, Eci3, Rfng, Tmub1,
Prdx1, Col18a1, Slc45a3, Dab2ip, Pnpla2, Rps3a, Gdi2, Ptcd3, Nupr1, Lsm10, Ankrd37, Atp1b3, Ybx1, Zfp638, Dstn, Echs1, Rps5, C17h6orf62-ps1, Mtarc2, Gsta2, Tpm4, Atp6v1f, Klk1b3, Slco1a8, Rpl23,
Ppm1b, Ak2, Slc4a11, Cdh1, Ube2g1, Hnrnpf, Depp1, Nprl2, Mat2b, Psmc1, Slc38a2, Srp72, Ywhah, Resf1, Cyp4a8, Hipk1, Ptges, Wbp2, Crym, Gclm, Gpr21, Myh9, Eln, Crem, C2cd5,
Btf3, Tmem252, Sod1, Rpl32, Mgst1, Agxt2, Ran, Fah, Cr1l, Ltn1, Zc3h15-ps3, Tmbim6, Acaa2, Klf9, Slc22a12, Slc25a25, Akr7a3, Ndufs2, Clpx, Ppcs, Alad, Hnrnpa1, Furin, Eif4a1, Ephx1,
Kdelr1, Rere, Hspbap1, Gdf15, Dpp7, Cycs, Stmn1, Fh, Rps8, Pdcd6ip, Slc25a3, Trap1, Usp40, Slco4a1, Dis3l, Cpt1a, S100a4

Down-regulated or lower (308):
Aadat, Abcb10, Abhd14b, Acadm, Acbd6, Acsm2, Acss2, Acy1, Adamts1, Ahcy, Aifm1, Akt2, Anapc11, Anapc15, Anp32e, Anpep, Anxa1, Apcs, Apoo, Araf, Arhgef3, Arpin, Aspa, Atp5mc1, Atp5mc3,
Atp5po, Atp6v0e2, Atp6v1c1, Babam2, Banf1, Bckdhb, Bcl7c, Bend5, Bkgd, Bloc1s2, Bmal1, Bola3, Bri3, Bsg, Btg2, C18h18orf32, Calb1, Cbs, Ccdc126, Ccl6, Cd74, Cdc50a, Cela1, Cep85, Cib2,
Cisd1, Clk4, Cmc1, Comt, Coprs, Cops9, Cotl1, Cox14, Cox19, Cox7b, Crb3, Cryz, Csde1, Cstb, Cx3cl1, Cxcl12, Cyb5a, Cyb5b, Dcxr, Ddc, Defb1, Degs1, Dhrs11, Dmac1, Dnajc15,
Dnpep, Dpm2, Dpp4, Dpys, Dram2, Ehd1, Enpp1, Espn, Ethe1, Fads1, Fam20c, Fbln5, Flna, Fmc1, Fos, Ftcd, Fxyd2, G3bp2, Galnt11, Gars1, Gbe1, Gc, Gclc, Glb1, Glyatl2,
Gnmt, Grn, Grpel1, Gstp1, Gstt3, Gucy1b2, Haao, Hao2, Hbs1l, Hcfc1r1, HIAT1, Hnmt, Hsbp1, Hspa13, Hspe1, Iah1, Igfbp5, Igsf11, Immt, Inmt, Ino80c, Isg20l1, Itm2c, Jagn1, Jun,
Kgd4, Khk, Kiaa1191, Kifc1, Klc1, Kmt2b, Kmt5a, Krt7, Lage3, Lamp1, Ldhb, Ldhd, Lgals8, Lhpp, LOC103690178, LOC302085, LOC690109, Lrpap1, Ltap1, Ltbp4, Macrod1, Manba, Manbal, Map4k3, Marchf6,
Marcks, Mcee, Micos10, Mlycd, Mpc1, Mrfap1, Mrpl15, Mrpl16, Mrpl42, Mrpl53, Mrps16, Mrps23, Mrps24, Mrps33, Mrps35, Mrps5, Msmo1, Msrb1, Msrb2, Mvk, Nap1l4, Ndrg1, Ndufa10l1, Ndufa3, Ndufa5,
Ndufaf8, Ndufb10, Ndufb11, Ndufb5, Ndufb8, Ndufs7, Nedd8, Nit1, Npc2, Nrep, Nubp1, Odc1, Ola1, Osgin1, Pabir1, Pacc1, Pah, Papss1, Pccb, Pfdn1, Pgap6, Pgk1, Phpt1, Pklr, Plpp3,
Pnrc2, Ppa1, Ppp1ca, Ppp1r1a, Prkra, Prmt2ip, Proc, Prodh2, Prp2, Prpsap2, Psmb10, Psmb3, Psmb7, Psmd13, Psph, Ptger3, Ptpa, Pyroxd2, Rab29, Rap1gap, Rarres2, Ren, Retsat, Rexo2, RGD1561117,
RGD1561181, RGD1564906, RGD1565157, Rhbdd3, Rpl10a, Rpl12, Rpl39, Rpl6, Rps11, Rps15, Rps19, Rps20, Rps6, Rtl8a, S100a16, Sc5d, Scnm1, Scoc, Scp2, Sdhb, Selenof, Selenop, Serf2, Sert1, Slc16a1,
Slc19a1, Slc22a1, Slc22a18, Slc22a2, Slc29a3, Slc2a5, Slc37a4, Slc39a8, Slc3a1, Slc40a1, Slc4a4, Slc6a18, Slc7a12, Smad5, Smpd1, Snw1, Son, Sostdc1, Sparc, Spcs3, Sptbn1, Src, Stmp1, Sumo3, Supt16h,
Tagln, Tbca, Tcea3, Tceal9, Tff3, Tfrc, Timm10, Tmed7, Tmem126a, Tmem14c, Tmem205, Tmem223, Tmem256, Tmlhe, Tmpo, Tnfrsf9, Tpcn1, Tpp1, Trim28, Trim35, Ttc1, Tubb4b, Txn1, Txndc15, Tyrobp,
Ube2v2, Ubl3, Uqcc2, Urod, Vdac2, Washc1, Yipf1, Zfx
